formaldehyde 712 rat GSE7002 sample 3542
Rattus norvegicus, Enrichr library Drug Perturbations from GEO

Study: GSE7002
Set type: genes differentially expressed after treatment with a drug or compound
Resource: http://www.ncbi.nlm.nih.gov/geo/

Up-regulated or higher (278):
Abcg5, Acta1, Actn3, Adamts5, Ahsp, Akap11, Akr7a3, Alas2, Aldh1a2, Alox15, Ambn, Amelx, Ankrd23, Ankrd34a, Apod, Areg, Arg2, Arid5a, Arl8a, Armcx5, Asprv1, Ass1, Atp2a1, Bcar3, Bcl3,
Bcl7c, Bmper, Bpgm, Bpifa5, Camp, Ccnf, Cd2, Cd22, Cd5, Cd52, Cd69, Cdc14a, Cdc25b, Cdh15, Cdh17, Cdk17, Cfh, Ckm, Clca2, Clca4l, Cldn19, Clec9a, Clmp, Cnfn, Cntf,
Cntnap1, Colec11, Coro1a, Crct1, Csn3, Ctse, Cxadr, Cxcl13, Cxcl14, Cxcr4, Dcaf10, Defa5, Dnase1l3, Dpt, Duox2, Dzip1, Egr3, Emx1, Eno3, Epb41l5, Epb42, Eps8l3, Epx, Ereg, Exog,
Fadd, Faim2, Fgf23, Frem2, G0s2, Gfi1b, Gfod2, Glrx, Glyat, Glycam1, Gp2, Gpr158, Gpx3, Grap, Grem1, Grpr, Gypc, Gzmk, Hbq1, Hbz, Hemgn, Hes2, Hhex, Hmgcs2, Hmox1,
Hpgds, Hs6st1, Htr5a, Ibsp, Ifit2, Igfbp4, Igg-2a, Igh-6, Il18bp, Il1a, Il1b, Irgm, Itgb3, Kcnj10, Klf1, Klf3, Klf4, Klhl3, Klk10, Klrb1b, Klrd1, Kng1, Kprp, Krtap13-2, Lat,
Lfng, Lgals2, Hbbl1, Msh6, LOC100360671, LOC100361467, Iglc1, LOC100363606, LOC100366224, Nxpe4, LOC100912470, Mir9-3hg, Lypd8l1, LOC286987, Hba-a3, LOC290071, Serpina3l, LOC683399, LOC686380, Hbb-bt, Lpxn, Ly6al, Lypd8, Mab21l3, Map1a,
Map3k8, Mapk6, Mcpt10, Mcpt8, Mcpt8l2, Mcpt9, Mepe, Mir29c, Mmp13, Mmp16, Mmp8, Mmp9, Mocs1, Mroh4, Ms4a1, Muc4, Mx1, Myl1, Myo9a, Myoz1, Mypop, Mzb1, Naa40, Nccrp1, Ncoa4,
Neurl2, Nfe2, Npr2, Nqo1, Nr1d1, Nr1d2, Ca1, Ogfrl1, Olfml1, Or2b2, Pcdh18, Pdcd7, Pde6h, Pfkfb1, Pgam2, Pglyrp1, Phex, Plet1, Poldip3, Polr1g, Pou2af1, Ppp2r2a, Prap1, Prdm1, Prdm5,
Prg2, Prl2b1, Proser3, Prss27, Ptprz1, Rac2, Rbm38, Reep3, Reg3a, RGD1560412, RGD1562704, C20h6orf15, RGD1564318, Lce3fl1, Rhd, Ripply1, Rsad2, RT1-CE12, S100a7a, S100a8, S100a9, Sall2, Samd4a, Samhd1, Sbno1,
Scnn1a, Serhl2, Serping1, Shd, Shisa3, Slc20a2, Slc25a35, Slc26a8, Slc30a4, Slc38a5, Slc40a1, Slc4a1, Slc6a14, Slc7a11, Slco1a5, Slpi, Smco3, Smim24, Sncaip, Spp1, Sprr3, Spryd3, Spt1, St3gal1, Stfa2l3,
Syt10, Tcap, Tead4, Tenm3, Tent5c, Tfpi2, Thbs2, Thbs4, Thy1, Tlcd5, Tmem178b, Tnfrsf14, Tnmd, Tnnc2, Tnni2, Tnnt3, Tpsb2, Tspan32, Tspyl2, Ubd, Ubox5, Upk1a, Usp27x, Wnt9a, Zfp358,
Zfp646, Zfp654, Zswim4

Down-regulated or lower (322):
A2m, A2ml1, Aass, Abca8a, Acadsb, Acp6, Acsl6, Adam10, Adam7, Adhfe1, Agfg2, Agpat2, Agt, Aldh1l2, Amy2a3, Angptl1, Arg1, Arhgef10, Arl4a, Armc6, Asgr1, Aspa, Nat8f3, Atf2, Atp2a3,
Azgp1, Barx1, Bcas1, Bcat2, Bckdk, Bex1, Bhlha15, Bmp7, C2cd4b, Cabs1, Calb1, Catsperz, Ccdc167, Cck, Ccl28, Ccl9, Ccn2, Ch25h, Chrm4, Cib2, Cirbp, Cldn1, Cldn10, Clec3a, Clic4,
Cnmd, Col10a1, Col2a1, Col9a1, Col9a3, Comp, Comt, Creb3l4, Cryab, Csap1, Ctrc, Cxcl1, Cytl1, Ddah1, Ddit4, Deaf1, Decr2, Dhtkd1, Dmbt1, Dnajb3, Dnajc3, Dnal1, Dnase1, Dock4, Dpp4,
Dsg1, Dtnb, Duoxa1, Dvl2, Rnase3, Echdc2, Egf, Ehf, Eif4ebp1, Elovl5, Emcn, Eogt, Ephb6, Ergic2, Errfi1, Etv1, F13a1, Fabp4, Fam110c, Fam167b, Fam3b, Fbp1, Fbp2, Fgl1, Fkbp11,
Folr1, Frrs1, Frs3, Ftsj1, Fut1, Fxyd2, Gad1, Gcat, Gdpd3, Gmppb, Gng2, Gng8, Gpam, Gpha2, Gpt2, Grhpr, Gucy1b2, Gys2, Hapln1, Heatr6, Hpx, Hsd11b1, Hsd17b7, Hspb1, Hsph1,
Htr5b, Hyi, Ica1l, Irs2, Itgae, Jakmip1, Kcne1, Kcnip3, Kcnn4, Klhl41, Klk1, Krt24, Lca5, Lcat, Lcmt2, Lcn5, Ldhal6b, Lhx2, Lingo1, Lman1, Lman2l, Lmcd1, Lmf1, LOC100359980, Palld,
Adcy9, LOC100363014, C2h1orf162, LOC100365089, Clec3b, LOC100912446, LOC102554630, LOC259245, Mup4l1, C13h2orf76, LOC680097, Lcnl, Tcim, Gpr173, Lpal2, Prp2l2, Lrrc26, Lrrc32, Lxn, Lyve1, Mansc1, Matn3, Mbp, Metrn, Mfap5,
Mgat4a, Mia3, Mlec, Mllt3, Mmel1, Mobp, Mslnl, Mt4, Mup5, Ndp, Ndrg2, Ndufaf1, Neu3, Nfil3, Nhlh1, Nipsnap2, Npl, Npw, Nr4a2, Nr4a3, Nt5dc2, Nucb2, Nudt22, Obp2b, Olr1271,
Otud4, Palmd, Paox, Pbsn, Pcp4, Pdia4, Pdk4, Pdpk1, Pemt, Pi4k2a, Pigr, Pik3r1, Pip, Pitx1, Plac9, Plcb4, Pmm2, Pmvk, Ppp1r14a, Ppp1r1b, Pradc1, Prkacb, Prkd1, Psat1, Ptprr,
Pycr1, Pycr3, Qsox1, Rab13, Rab26, Rab27b, Rab38, Rab4a, Rad52, Ramp3, Rasl11b, Rbp4, Rcan1, Rem2, Rflnb, Rfx8, Ecrg4, Glal, Snorc, Eml6, Nexmif, Epcip, Cog5, Rgs5, Rragd,
S100g, Sbspon, Scg3, Scgb2a1, Scn7a, Sdf2l1, Sdr16c5, Sec11c, Serpina1, Serpina11, Serpinb3a, Sgca, Sim2, Six3, Slc22a3, Slc24a4, Slc31a2, Slc34a2, Slc35a3, Slc37a2, Slc46a1, Slc5a11, Slc6a2, Slc7a7, Slco1c1,
Smco4, Smpdl3b, Snupn, Sox10, Spata9, Spock1, Sprr1b, Spry3, Stbd1, Stmn4, Sval2, Svip, Svs3a, Svs6, Syndig1, Sytl3, Tcfl5, Tdrd1, Tent5b, Tesc, Tfap2c, Them5, Tinf2, Tle2, Tmed3,
Tmed9, Tmem120a, Tmem47, Tmem63b, Tmem74b, Tnfsf13, Tp53i13, Tpd52l1, Trim45, Trip10, Tstd3, Ttll7, Ube2w, Ucma, Uts2r, Vom2r40, Vsnl1, Vwf, Wdfy1, Wfdc18, Xiap, Xrcc2
